# BB-51-DP49_0.01uM

Organism: Homo sapiens
Source: Harmonizome dataset NIBR DRUG-seq U2OS MoA Box Gene Expression Profiles
Set type: drug perturbation
Association: gene-drug perturbation associations by differential expression of gene following drug perturbation
Measurement: gene expression by RNA-seq

Dose=0.01uM, 2-[(4-but-3-enoxyphenyl)sulfonyl-[[4-(1,2,4-triazol-1-yl)phenyl]methyl]amino]-N-hydroxyacetamide, MMP-9 (Gelatinase B) Inhibitors;MMP-2 (Gelatinase A) Inhibitors targeting MMP2, MMP9 (Novartis, 9827047)

Increased expression (22):
- UBC (ubiquitin C)
- FAU (FAU ubiquitin like and ribosomal protein S30 fusion)
- RPL37A (ribosomal protein L37a)
- CSNK2B (casein kinase 2 beta)
- NDUFA11 (NADH:ubiquinone oxidoreductase subunit A11)
- RPS15 (ribosomal protein S15)
- LGALS1 (galectin 1)
- RPS5 (ribosomal protein S5)
- RPL18A (ribosomal protein L18a)
- ROMO1 (reactive oxygen species modulator 1)
- PTCD1 (pentatricopeptide repeat domain 1)
- MRPL52 (mitochondrial ribosomal protein L52)
- RPS29 (ribosomal protein S29)
- C19orf33 (chromosome 19 open reading frame 33)
- NDUFB10 (NADH:ubiquinone oxidoreductase subunit B10)
- JPT1 (Jupiter microtubule associated homolog 1)
- RPL18 (ribosomal protein L18)
- CT83 (cancer/testis antigen 83)
- RPS11 (ribosomal protein S11)
- MRPL40 (mitochondrial ribosomal protein L40)
- POLR2L (RNA polymerase II, I and III subunit L)
- COX8A (cytochrome c oxidase subunit 8A)

Decreased expression (64):
- NOLC1 (nucleolar and coiled-body phosphoprotein 1)
- HP1BP3 (heterochromatin protein 1 binding protein 3)
- CCDC124 (coiled-coil domain containing 124)
- CMTM7 (CKLF like MARVEL transmembrane domain containing 7)
- POLR1B (RNA polymerase I subunit B)
- DHRS2 (dehydrogenase/reductase 2)
- MTCH1 (mitochondrial carrier 1)
- FOXD1 (forkhead box D1)
- MAPK1 (mitogen-activated protein kinase 1)
- BRF2 (BRF2 general transcription factor IIIB subunit)
- NDUFA1 (NADH:ubiquinone oxidoreductase subunit A1)
- NOC2L (NOC2 like nucleolar associated transcriptional repressor)
- IRS1 (insulin receptor substrate 1)
- MOSPD3 (motile sperm domain containing 3)
- YBX3 (Y-box binding protein 3)
- HLA-B (major histocompatibility complex, class I, B)
- XPO1 (exportin 1)
- POLR1A (RNA polymerase I subunit A)
- ACTG1 (actin gamma 1)
- SARAF (store-operated calcium entry associated regulatory factor)
- ARF6 (ARF GTPase 6)
- SRGAP2 (SLIT-ROBO Rho GTPase activating protein 2)
- HNRNPAB (heterogeneous nuclear ribonucleoprotein A/B)
- NDN (necdin, MAGE family member)
- GNAS (GNAS complex locus)
- SURF4 (surfeit 4)
- PSMF1 (proteasome inhibitor subunit 1)
- HNRNPA1 (heterogeneous nuclear ribonucleoprotein A1)
- CYFIP1 (cytoplasmic FMR1 interacting protein 1)
- HDDC2 (HD domain containing 2)
- DAND5 (DAN domain BMP antagonist family member 5)
- PAPOLA (poly(A) polymerase alpha)
- PCBP1 (poly(rC) binding protein 1)
- MORF4L1 (mortality factor 4 like 1)
- TMEM98 (transmembrane protein 98)
- LPIN1 (lipin 1)
- NCAPH (non-SMC condensin I complex subunit H)
- EIF1 (eukaryotic translation initiation factor 1)
- PNMA6A (PNMA family member 6A)
- PKM (pyruvate kinase M1/2)
- PIGH (phosphatidylinositol glycan anchor biosynthesis class H)
- GGA3 (golgi associated, gamma adaptin ear containing, ARF binding protein 3)
- USP9X (ubiquitin specific peptidase 9 X-linked)
- PIMREG (PICALM interacting mitotic regulator)
- RFT1 (RFT1 glycolipid translocator homolog)
- TWF1 (twinfilin actin binding protein 1)
- FXYD6-FXYD2 (FXYD6-FXYD2 readthrough)
- DNAJC5 (DnaJ heat shock protein family (Hsp40) member C5)
- STOM (stomatin)
- MAP2K1 (mitogen-activated protein kinase kinase 1)
- RNF10 (ring finger protein 10)
- OGG1 (8-oxoguanine DNA glycosylase)
- SEPTIN2 (septin 2)
- OCIAD2 (OCIA domain containing 2)
- FOSL2 (FOS like 2, AP-1 transcription factor subunit)
- RAB43 (RAB43, member RAS oncogene family)
- TIMELESS (timeless circadian regulator)
- DDX1 (DEAD-box helicase 1)
- CCNA2 (cyclin A2)
- HNRNPA2B1 (heterogeneous nuclear ribonucleoprotein A2/B1)
- PTRH1 (peptidyl-tRNA hydrolase 1 homolog)
- ATN1 (atrophin 1)
- ELAVL1 (ELAV like RNA binding protein 1)
- RPL4 (ribosomal protein L4)

Link: https://pubchem.ncbi.nlm.nih.gov/compound/9827047
